Gene set: Prestwick-642-4594
Species: Homo sapiens
Database: Harmonizome dataset CMAP Signatures of Differentially Expressed Genes for Small Molecules
Set type: small molecule perturbation
Association: gene-small molecule associations by differential expression of gene following small molecule perturbation
Measurement: gene expression by microarray

Increased expression (99):
- ABCB9 (ATP binding cassette subfamily B member 9)
- ABCG2 (ATP binding cassette subfamily G member 2 (JR blood group))
- ACSBG1 (acyl-CoA synthetase bubblegum family member 1)
- ACSM3 (acyl-CoA synthetase medium chain family member 3)
- ADAM23 (ADAM metallopeptidase domain 23)
- AR (androgen receptor)
- BATF (basic leucine zipper ATF-like transcription factor)
- BBC3 (BCL2 binding component 3)
- BEX1 (brain expressed X-linked 1)
- BTNL2 (butyrophilin like 2)
- C1QTNF3 (C1q and TNF related 3)
- CACNA1G (calcium voltage-gated channel subunit alpha1 G)
- CASP2 (caspase 2)
- CAVIN1 (caveolae associated protein 1)
- CBLIF (cobalamin binding intrinsic factor)
- CCDC82 (coiled-coil domain containing 82)
- CDH1 (cadherin 1)
- CEACAM7 (CEA cell adhesion molecule 7)
- CHRNB2 (cholinergic receptor nicotinic beta 2 subunit)
- CREM (cAMP responsive element modulator)
- CYP2A6 (cytochrome P450 family 2 subfamily A member 6)
- CYP2A7 (cytochrome P450 family 2 subfamily A member 7)
- DHODH (dihydroorotate dehydrogenase (quinone))
- EFR3B (EFR3 homolog B)
- EGFL7 (EGF like domain multiple 7)
- ESRRG (estrogen related receptor gamma)
- ETV1 (ETS variant transcription factor 1)
- F13A1 (coagulation factor XIII A chain)
- FSHB (follicle stimulating hormone subunit beta)
- GNG4 (G protein subunit gamma 4)
- GRIK5 (glutamate ionotropic receptor kainate type subunit 5)
- GRM8 (glutamate metabotropic receptor 8)
- HIPK3 (homeodomain interacting protein kinase 3)
- HLCS (holocarboxylase synthetase)
- HLF (HLF transcription factor, PAR bZIP family member)
- HNRNPH1 (heterogeneous nuclear ribonucleoprotein H1)
- HSPA6 (heat shock protein family A (Hsp70) member 6)
- IL18RAP (interleukin 18 receptor accessory protein)
- IL36RN (interleukin 36 receptor antagonist)
- ING4 (inhibitor of growth family member 4)
- KCNF1 (potassium voltage-gated channel modifier subfamily F member 1)
- KYNU (kynureninase)
- LATS1 (large tumor suppressor kinase 1)
- LILRB3 (leukocyte immunoglobulin like receptor B3)
- LRCH1 (leucine rich repeats and calponin homology domain containing 1)
- LRRK1 (leucine rich repeat kinase 1)
- MBD2 (methyl-CpG binding domain protein 2)
- MET (MET proto-oncogene, receptor tyrosine kinase)
- MINDY2 (MINDY lysine 48 deubiquitinase 2)
- MLLT10 (MLLT10 histone lysine methyltransferase DOT1L cofactor)
- MMP11 (matrix metallopeptidase 11)
- MOBP (myelin associated oligodendrocyte basic protein)
- MRPS18C (mitochondrial ribosomal protein S18C)
- MYO1B (myosin IB)
- MYOZ1 (myozenin 1)
- NAAA (N-acylethanolamine acid amidase)
- NCBP1 (nuclear cap binding protein subunit 1)
- NEK9 (NIMA related kinase 9)
- NFKB2 (nuclear factor kappa B subunit 2)
- NFKBIB (NFKB inhibitor beta)
- NPTX1 (neuronal pentraxin 1)
- NTF3 (neurotrophin 3)
- NUP160 (nucleoporin 160)
- OPRM1 (opioid receptor mu 1)
- PADI1 (peptidyl arginine deiminase 1)
- PDE4D (phosphodiesterase 4D)
- PGLYRP4 (peptidoglycan recognition protein 4)
- PICALM (phosphatidylinositol binding clathrin assembly protein)
- PIP5K1A (phosphatidylinositol-4-phosphate 5-kinase type 1 alpha)
- PNPLA3 (patatin like domain 3, 1-acylglycerol-3-phosphate O-acyltransferase)
- PPP2R5A (protein phosphatase 2 regulatory subunit B'alpha)
- PRAF2 (PRA1 domain family member 2)
- PRDM14 (PR/SET domain 14)
- PRKCE (protein kinase C epsilon)
- RNF146 (ring finger protein 146)
- RPL10 (ribosomal protein L10)
- RUNX1T1 (RUNX1 partner transcriptional co-repressor 1)
- SAP30 (Sin3A associated protein 30)
- SC5D (sterol-C5-desaturase)
- SCARF1 (scavenger receptor class F member 1)
- SCN2A (sodium voltage-gated channel alpha subunit 2)
- SLC12A5 (solute carrier family 12 member 5)
- SLC44A1 (solute carrier family 44 member 1)
- SLC5A1 (solute carrier family 5 member 1)
- ST6GALNAC5 (ST6 N-acetylgalactosaminide alpha-2,6-sialyltransferase 5)
- STS (steroid sulfatase)
- SYT2 (synaptotagmin 2)
- TCIM (transcriptional and immune response regulator)
- TEF (TEF transcription factor, PAR bZIP family member)
- TLE1 (TLE family member 1, transcriptional corepressor)
- TLR4 (toll like receptor 4)
- TNFAIP2 (TNF alpha induced protein 2)
- TRIM3 (tripartite motif containing 3)
- UTP18 (UTP18 small subunit processome component)
- VCL (vinculin)
- WT1 (WT1 transcription factor)
- ZNF506 (zinc finger protein 506)
- ZNF549 (zinc finger protein 549)
- ZNF778 (zinc finger protein 778)

Decreased expression (96):
KATNIP, FOXC1, HERC6, RANBP17, MEGF8, TUBA3C, VGF, H4C1, PLEKHM2, SMR3A, EYA4, TRIM32, CPA4, LOC202181, SLC35C1, LRP3, TSPAN2, CCT6B, ZNF214, SLC14A1, B3GALT4, PDK4, RHBDF2, C14orf93, STARD3,
EDIL3, ZNF821, BAHCC1, C1S, STON1, CLIP2, NOTCH1, TAOK1, JCAD, YARS2, CDH7, ZNF205, COL9A2, RUSC2, CSF1R, MAGEF1, ELP6, ROM1, CNNM4, EGF, AGO1, ELAVL3, HYI, SMG1, ALG12,
FKBP1B, FBXW12, GUSBP3, PACS1, ODF2, SAMD9, PLA2G15, VPS33A, SPEG, POM121, HERC3, MX1, PSKH1, RHOBTB2, BTBD8, PRR4, RWDD2A, ADGRG2, FAM120C, FAAP24, LIMS2, CREB5, GIT1, CHST8, GPRIN2,
ZNF839, STRN4, ZNF76, HOOK1, CEL, KIAA0894, HOXC4, ZNF623, RPH3AL, DTX2, ADGRB2, ARHGEF16, SPIDR, KLHL26, ZNF611, PRSS53, CDIP1, NABP1, ZNF747, BOLA1, BMP15
